CAPG
Homo sapiens, Harmonizome dataset CM4AI KOLF21J CRISPRi Gene Perturbation Atlas

capping protein (actin filament), gelsolin-like. This gene encodes a member of the gelsolin/villin family of actin-regulatory proteins. The encoded protein reversibly blocks the barbed ends of F-actin filaments in a Ca2+ and phosphoinositide-regulated manner, but does not sever preformed actin filaments. By capping the barbed ends of actin filaments, the encoded protein contributes to the control of actin-based motility in non-muscle cells. Alternatively spliced transcript variants have been observed for this gene. [provided by RefSeq, Jan 2012] (NCBI Entrez Gene Database, 822)

Set type: gene perturbation
Association: gene-gene perturbation associations by differential expression of gene A following perturbation of gene B
Measurement: gene expression by RNA-seq

Increased expression (280):
ZSCAN5B, LRRC55, CSTL1, PAX5, SLC22A13, MUSK, DIRAS2, GYPB, PECAM1, SLC9C2, OTUD6A, SUSD2, UBE2U, SKOR2, GJA10, ACTG2, SERPINA11, SLC46A3, SLC46A2, IGFL3, CD19, CD200R1L, PON1, HES7, SSTR1,
HORMAD2, CYP4A11, LCN15, SLC28A3, OCSTAMP, FAM9B, ZNF804A, OR6J1, LHX6, CYSRT1, CTAG2, MAFB, WFDC11, KRTAP13-4, NFE2, CD38, IRX1, SPAG8, ITIH2, DLX4, MEIKIN, KYNU, NUDT18, HEPHL1, LRRC63,
FAM216B, AVP, CRYAA, SPACA1, FAM181B, ITIH4, CD226, CHRND, IRF2-DT, CAPN3, PDF, PLCZ1, LEAP2, PROX1, PAPOLB, MYPN, TSPAN8, ARMCX5-GPRASP2, UGT2B4, KCND1, LRRN4CL, PANK4, KY, C17orf113, CFAP97D2,
TMEM238L, CPHXL, ODAPH, MPIG6B, FLACC1, NTMT2, CFAP119, HJV, H1-6, GBP4, CSF1, DLK1, GPR87, TEX101, MAGEB1, PTPRH, CPNE8-AS1, OAS1, COX7A1, ZNF99, ARHGDIB, NRN1, TMPRSS11D, HRH4, ELF4,
EDAR, IL31RA, LRRC71, CCR9, EXOC3L1, RASAL3, C1QL2, PGC, ADGRG1, HAPLN2, ZIC4, CATSPERD, IDO2, AXDND1, HTR6, IL17D, TEKT2, ITGA11, MLIP, MESP1, ZNF703, ACSBG2, SIGLEC16, RAD21L1, SLC6A20,
SOWAHD, ADGRD1, LY6G6D, GFI1B, FNDC8, LRCOL1, LHX2, PCDHGB1, PSG9, HSD17B13, BTNL9, AQP3, IL1B, RRH, TAT, COL17A1, BAHCC1, PCDHGA3, ANKS4B, PSKH2, KLK15, TEX12, CHRNA1, NIPAL4, FAM177B,
SAMD5, TEKT1, PTPN22, CXCR5, MBOAT4, CSDC2, PSORS1C1, DNAJC22, CGA, ABCA10, KCNA5, SLC25A34, TRPM1, ADAP2, ACTR3C, EPX, EFCAB12, PXT1, CLCNKA, MEIS2, HSPB9, QRFP, NLRC3, CDH22, GPRC5A,
NXF3, RBBP8NL, GJB6, PPP1R3G, A1CF, MAGEB17, JPH2, PIERCE2, GRIN3A, HBQ1, TNFAIP6, ZDHHC8, CAMK2G, MAPKAPK2, CASP6, GPER1, RPS13, SHFL, CCDC175, ZNF337, MRPS2, TPRG1L, SERPINF2, MPZL2, DCLK3,
RASSF9, DXO, TNNI3K, KRTCAP3, CALU, KARS1, PACSIN2, RBMXL1, ANAPC13, NOP56, ABCA1, H4C1, SOX10, GMEB2, SS18L1, TMEM132B, LDLRAD2, C2orf80, MNMIP1, TTYH3, COX14, CYP4Z1, PNPLA5, GDF3, HYI,
ADGRD2, TRIM58, NF1, PEX11B, ABCF1, PHF21B, ATPAF2, METTL26, ZNF585A, MTIF3, RNF115, CYBA, CBX2, HS3ST3A1, DLG4, RPS26, ACBD4, TXN2, GRINA, ZMIZ2, SACK1D, MAEA, OS9, TRAF6, BSG,
LY6E, APTX, PEX2, SGCB, MOCS1, GAREM2, MYD88, GUCY1B1, CC2D1A, TMEM200A, ALDH1B1, PHAX, LIPT1, RPL23, OCA2, PWWP3B, GPLD1, H2AC12, LMBR1L, GPAM, GNG2, C17orf58, NLE1, CAMSAP1, PON3,
TSC22D1, FAM171A2, MTCH2, MRPS9, TAC4

Decreased expression (130):
ARHGEF28 RUNX3 C1QTNF2 CELA2A TMEM82 BHLHE41 SLC28A1 DUSP1 GOLGA6L10 CD68 DCAF12L2 BBS5 ARMCX6 TMEM86B DEPTOR ZNF491 POPDC3 MYL5 OVCH1 MMP19 PGBD4 TMEM45B SLC37A2 ZAN CATSPER4
LCAT CA9 LHX8 ALKAL1 NMBR DGAT2L6 CLUL1 TSPAN16 ADAMTS15 HPCAL4 CNR1 DHFR2 LRRC27 SLC49A3 LRRC3 NOX1 NAA80 XKR9 CREG2 CACNA1I ANKFN1 LOC122539214 TENT5C PTH1R FAM3B
ZNF750 KPNA7 ABLIM2 PDE6G RUSF1 SCAF8 INKA2 ZNF658 BRAT1 GUF1 GPR153 MXD3 LSM14A DDX46 FBRS FLT3 IGFLR1 SCAI MEX3B GARIN2 ZNF404 HTR1A CELA2B SMC1B ARHGAP31
ANKZF1 DNAJA1 MARCHF7 EFNA3 DEPDC7 STT3B FBH1 MALL FAM184B TSR1 GYG1 CPQ CA13 SEC31B SIX4 H2AC21 KLK13 DARS2 SLC25A30 STOX2 AQP11 BRD2 LOC122455342 SPDL1 ZDHHC7
POFUT3 FAS STK4 TWSG1 SEC24A ZNF48 RPIA AAGAB LPL FAM149B1 SYT7 PER2 GSPT1 CTDSP2 MRPL46 DTWD2 ZNF671 RNASET2 SCML2 PLEKHG1 MFN1 PRPF3 CYP46A1 LANCL1 YTHDC1
RBM12 CCDC117 NAXD SUPT5H GTF2I
